Organism: Homo sapiens
Source: Enrichr library LINCS L1000 Chem Pert
Set type: genes differentially expressed after treatment with a drug or compound
Resource: https://clue.io/

Up-regulated or higher (19):
- CHPT1 (choline phosphotransferase 1)
- CSTA (cystatin A)
- CYB5A (cytochrome b5 type A)
- DCN (decorin)
- EFEMP1 (EGF-like fibulin extracellular matrix protein 1)
- EIF1AX (eukaryotic translation initiation factor 1A X-linked)
- FN1 (fibronectin 1)
- GAS6 (growth arrest specific 6)
- GSTM3 (glutathione S-transferase mu 3)
- H1-2 (H1.2 linker histone, cluster member)
- HLA-DQB1 (major histocompatibility complex, class II, DQ beta 1)
- KCNMA1 (potassium calcium-activated channel subfamily M alpha 1)
- NUPR1 (nuclear protein 1, transcriptional regulator)
- OSBPL3 (oxysterol binding protein like 3)
- SERINC5 (serine incorporator 5)
- SLC39A14 (solute carrier family 39 member 14)
- SRSF6 (serine and arginine rich splicing factor 6)
- THY1 (Thy-1 cell surface antigen)
- VSIG4 (V-set and immunoglobulin domain containing 4)

Down-regulated or lower (14):
HMOX1, PLIN2, OLFM4, NQO1, UCHL1, LGALS1, PSRC1, PLAC8, SYNJ2, MATN2, ENDOD1, TM4SF1, NEFH, LMO2

Gene list: LJP006 BT20 3H-mitoxantrone-0.37
